CRCGN014_HEPG2_3H:M24
Homo sapiens, Harmonizome dataset Carcinogenome Chemical Perturbation Carcinogenicity Signatures

UnTrt perturbation at 3 h in HEPG2 (Carcinogenome)

Set type: small molecule perturbation
Association: gene-small molecule perturbation associations by differential expression of gene following small molecule perturbation
Measurement: gene expression by L1000 assay

Increased expression (17):
- PPARG (peroxisome proliferator activated receptor gamma)
- NOTCH1 (notch receptor 1)
- GSTZ1 (glutathione S-transferase zeta 1)
- CNPY3 (canopy FGF signaling regulator 3)
- TWF2 (twinfilin actin binding protein 2)
- MAP7 (microtubule associated protein 7)
- CHN1 (chimerin 1)
- KIF14 (kinesin family member 14)
- SKIC8 (SKI8 subunit of superkiller complex)
- GPER1 (G protein-coupled estrogen receptor 1)
- CTNNAL1 (catenin alpha like 1)
- GPATCH8 (G-patch domain containing 8)
- TM9SF3 (transmembrane 9 superfamily member 3)
- CHEK2 (checkpoint kinase 2)
- RRS1 (regulator of ribosome synthesis 1)
- DSG2 (desmoglein 2)
- AREL1 (apoptosis resistant E3 ubiquitin protein ligase 1)

Decreased expression (38):
- FGFR4 (fibroblast growth factor receptor 4)
- TLCD3A (TLC domain containing 3A)
- IARS2 (isoleucyl-tRNA synthetase 2, mitochondrial)
- PPP2R3C (protein phosphatase 2 regulatory subunit B''gamma)
- ST6GALNAC2 (ST6 N-acetylgalactosaminide alpha-2,6-sialyltransferase 2)
- DNAJA3 (DnaJ heat shock protein family (Hsp40) member A3)
- IDH1 (isocitrate dehydrogenase (NADP(+)) 1)
- CHMP4B (charged multivesicular body protein 4B)
- GNAS (GNAS complex locus)
- OXA1L (OXA1L mitochondrial inner membrane insertase)
- TBC1D31 (TBC1 domain family member 31)
- HMOX1 (heme oxygenase 1)
- PKIG (cAMP-dependent protein kinase inhibitor gamma)
- LSM5 (LSM5 homolog, U6 small nuclear RNA and mRNA degradation associated)
- UQCR11 (ubiquinol-cytochrome c reductase, complex III subunit XI)
- RRH (retinal pigment epithelium-derived rhodopsin homolog)
- PMM2 (phosphomannomutase 2)
- PSG2 (pregnancy specific beta-1-glycoprotein 2)
- UNC5C (unc-5 netrin receptor C)
- PRPF4 (pre-mRNA splicing tri-snRNP complex factor PRPF4)
- SBDS (SBDS ribosome maturation factor)
- TRPC7 (transient receptor potential cation channel subfamily C member 7)
- CSK (C-terminal Src kinase)
- UBE3C (ubiquitin protein ligase E3C)
- USP27X (ubiquitin specific peptidase 27 X-linked)
- KITLG (KIT ligand)
- GJA9 (gap junction protein alpha 9)
- BDH1 (3-hydroxybutyrate dehydrogenase 1)
- IL37 (interleukin 37)
- SLC16A2 (solute carrier family 16 member 2)
- TCP11 (t-complex 11)
- TAF7L (TATA-box binding protein associated factor 7 like)
- ATP6V1G2 (ATPase H+ transporting V1 subunit G2)
- BRDT (bromodomain testis associated)
- COLEC10 (collectin subfamily member 10)
- OTOR (otoraplin)
- ARSL (arylsulfatase L)
- PRDM9 (PR/SET domain 9)
